NRF1 KO MOUSE GSE35124 CREEDSID GENE 2150 DOWN
Mus musculus (genes given as human orthologs), ChEA3 benchmark signatures

Content: genes that go down after a single transcription factor is knocked out, knocked down or overexpressed (GEO study)

Genes (186):
A1BG, AADAC, AASS, ABCG5, ACADVL, ACOT1, ACOX1, ACSL1, ADK, AGMAT, AGT, AGXT, AHCY, ALDH1L1, ALDH6A1, ALDOA, ALDOB, AMBP, AMY1A, ANGPTL4, APOA2, APOC1, APOC3, APOH, AQP8,
ARG1, ASGR1, ASL, ASPG, ASS1, ATP5F1C, ATP5F1E, ATP5PF, BNIP3, BPHL, C12orf57, C4B, C8G, CD302, CFHR2, CFI, CISD1, CMBL, CMTM8, COASY, CPN2, CREB3L3, CYP17A1, CYP7B1, DCAF11,
DDI2, DDT, DPYD, EBP, ECI1, ECI2, EIF4EBP3, EPHX2, ETNPPL, F10, F7, FBP1, FBXO31, FETUB, FGA, FGB, FGG, FMO3, FPGS, FTCD, G0S2, GABARAPL1, GADD45G, GAMT, GCAT,
GCDH, GCHFR, GLS2, GNMT, GOT1, GPCPD1, GPT2, GPX1, GSTA3, GSTK1, GSTO1, GYS2, HACD3, HAL, HGFAC, HPD, HRG, HSD11B1, HSPD1, HYI, ITIH3, ITIH4, KHK, KNG1, KYAT3,
LARS2, LPIN1, MACROD1, MAN2A1, MAOB, MAT1A, MCM10, MCRIP2, MFSD2A, MLYCD, MPND, MRPL14, MST1, MT1A, MT2A, MTARC1, NDRG2, NDUFA5, NDUFB10, NDUFB9, NFE2L1, NNMT, NRG4, PAH, PAOX,
PARK7, PECR, PEX11A, PGRMC1, PIGQ, PIGR, PIPOX, PLG, PLIN5, POMP, POR, PROC, PSMA5, PSMA7, PSMB4, PSMD3, PXMP2, QDPR, QPRT, RIDA, SAA4, SARDH, SCAP, SDR42E1, SDS,
SELENBP1, SEPHS2, SERPINA6, SERPINF1, SERPING1, SFXN1, SIRT3, SLC25A47, SLC27A2, SLC27A5, SLC37A4, SLC38A3, SLC38A4, SLC3A1, SORD, ST3GAL5, STARD10, SULT1A1, SULT1D1P, SUN2, SUOX, TAT, THRSP, TM7SF2, TMBIM6,
TTC39C, UBA52, UOX, UPB1, UPP2, UQCC3, UQCR11, UQCRH, URAHP, UROC1, VKORC1
